# Increased drug resistance in DU145, Olaparib 10.0 µM

Organism: Homo sapiens
Source: BioGRID ORCS
Library: Liu Human CRISPR Knockout Library (CRISPRn H1 H2, H1/H2) (CRISPRn, knockout, Cas9)
Format: Pool, positive selection
Genes scored: 281
Analysis: MaGeckFlute
Study: Tsujino T (2023), PMID 36650183

KO of the hit genes results in increased resistance to Olaparib

Hits (281):
SMAD4, ZEB1, CUL4A, ACTR8, PTDSS1, MAU2, ITGAV, TFAM, INO80B, INO80C, ATIC, CEP350, CSNK1A1, PPA1, GTPBP4, ATP6V0C, USP1, KCTD5, EPAS1, FECH, ACTR5, RASA1, ELAVL1, RPL7, ARRDC3,
TRIP12, GFPT1, PPRC1, GCN1, USP34, BRD1, PARG, FPGS, ACVR1, BMPR1A, YARS2, PRKDC, CPOX, OR5L1, PSMD1, MFN2, CERS2, ESPL1, MCC, PPM1G, HEATR3, CAND1, NAA50, PTEN, PEX1,
PRIMPOL, PDCD10, FLCN, TFB1M, TRIM34, FKBPL, PEX13, EIF6, ANKRD36, SLC7A5, TNKS2, TMED2, RRAGA, PDCD11, ANKRD49, NELFCD, ADRM1, UROS, POLR3A, HBS1L, SAR1A, FAM151B, RBM10, JUNB, CSN2,
PEX3, DNAJC11, SMUG1, POGK, TIMM23B, RBM6, PTBP1, HTR1A, CDK2, SETDB1, DDX5, UBE2S, CEP43, PGP, NIPBL, TFRC, NUP85, MRTO4, CRTC2, BTAF1, COQ3, RRM2, RBM5, KAT14, FAF2,
DNAJC13, ZMIZ2, PEX12, GOSR1, DHX35, LARS2, CDK15, NFKBIZ, DCPS, PDCD6IP, ZNF622, PMM2, NOP53, MARS2, TARS1, BOP1, SMARCA5, TPX2, OR6S1, NUP43, DPAGT1, ECHS1, CPSF4, CFAP65, PARS2,
SPIRE1, PAK5, NOP58, NCKAP5L, TAOK1, KYNU, FRMPD2, LAMTOR2, RTTN, MAP2, NFKB1, CCDC34, PARD3, SMCHD1, SRC, DYDC1, PABIR3, CBR4, ZNF217, PSTPIP2, EFEMP1, OXCT1, CDKL4, NMD3, SLC4A7,
ING3, CDC5L, CARM1, KMT2E, PEX10, DARS2, RD3L, MECR, KCNN1, POLR1C, TSPAN12, TENT4B, FAR1, BET1L, BBOF1, SPINK4, ZNF599, CNKSR3, PPP1R12A, PGS1, LATS2, ZP2, REL, UCHL5, CDK5,
LARP1, TRMT11, ACO2, MIP, WFDC13, MRPS5, UGT2A2, HAUS6, PPA2, CHD8, ZNF709, PSTK, NHLRC2, MATR3, CERS1, RRS1, MTG2, ATP13A4, GART, HMBS, NOP56, PDE7A, DAP3, LIPT2, RNMT,
SRRM2, ZNF33B, NSMCE2, TMEM106B, AIFM2, ZBTB16, TECTB, YLPM1, AMBRA1, DDX55, UFSP2, GNL2, INO80, ZNF74, MRPL47, KCNG3, WDFY4, CDKN2AIP, BTN3A3, KNTC1, BOLA2, TM9SF3, RWDD3, HCK, TRIM43,
TMEM200C, METTL3, RPTOR, TOMM70, OPN3, NKIRAS1, ACTR1A, BPIFC, RPS19, COPB2, CNOT7, TANK, ARMC5, PEX14, UQCC1, SAMHD1, MGAT1, KDM3B, CRTC3, TOP1, ADAM21, ANLN, DNM2, DHX29, ACTL6A,
ARID1B, ANAPC1, CHPF, ZBTB14, DEFB132, MYBBP1A, CFAP57, MAP4K1, MLPH, RUMY3, NOP2, GET3, AQR, IPMK, SLC16A1, OSBPL8, PYM1, ABHD16A, GGN, FXN, SMC1B, KIRREL1, LARP4B, PROX1, YTHDF2,
VARS1, MYC, MRPL15, RNF7, GRIN1, KRT32

Cells: DU145 (Prostate Cancer Cell Line)
Setup: Drug Exposure, 28 Days, Olaparib 10.0 µM
Phenotype: response to chemicals
